Set: Runx3 Ctl Chr Assoc GSE111135 1
Species: Mus musculus
Database: Enrichr library RNAseq Automatic GEO Signatures Mouse
Study: GSE111135
Set type: genes differentially expressed between conditions of a GEO RNA-seq study

Up-regulated or higher (250):
1110002E22Rik, 6430571L13Rik, Aanat, Acadl, Acox1, Acss2, Actg1, Actn1, Adamts14, Adgrb2, Adora2b, Afdn, Ahdc1, Akap6, Alpk2, Als2, Aoah, Apol8, Arhgef12, Asph, Asprv1, Avil, B4galnt4, Baiap2, Batf3,
Bbs9, Bcl3, Bmpr1a, Cacna1g, Cass4, Ccdc71l, Ccdc88a, Cdc20b, Cdc50a, Cep290, Cers6, Chst11, Ctsd, Dab2ip, Dapk2, Dapp1, Dennd3, Dgkh, Dhx40, Dmpk, Dmwd, Dnajb6, Dock8, Dpysl4, E130308A19Rik,
Egr1, Ehbp1, Ehbp1l1, Eml6, Emp1, Epas1, Epha1, Epn2, Erc1, Errfi1, Esm1, Esr1, Evpl, Fads3, Filip1, Fth1, Ftl1, Furin, Fut7, G530012D18Rik, Galnt10, Galnt5, Gas7, Gcnt1, Gem,
GM10718, GM10719, GM10721, GM10722, Gm10735, GM10800, GM10801, Gm11573, Gm15500, Gm16329, GM17535, Gm20696, Gm2709, Gm29216, GM42742, Gm6061, Gm8668, Gm9848, Gm9923, Gpr15, Gpr171, Gpx8, Gss, Gzma, Gzmb,
Gzmc, Havcr2, Hid1, Hivep2, Homer1, Hspa5, Htr2b, Ifitm1, Ifng, Igha, Igsf3, Il10, Il2rb, Il7r, Impact, Irak2, Irf4, Irf8, Junb, Jup, Kcnab3, Kcnh2, Kcnj15, Khdc1a, Khdc1b,
Khdc1c, Kif13b, Krabd3, Lag3, Lamp2, Lmna, Lrrk1, Lzts1, Map1b, Megf11, Metrnl, Mgat3, Mgrn1, Mpp2, mt-Atp6, mt-Atp8, mt-Co1, mt-Co2, mt-Co3, mt-Cytb, mt-Nd1, mt-Nd2, mt-Nd3, mt-Nd4, mt-Nd5,
Mxd1, Myo1e, Nckap1, Ndufb4c, Nlrp6, Nol3, Nr4a1, Tec, Nrgn, Nrp1, Numbl, Optn, Otos, Pals1, Pag1, Pbx3, Pcyt1a, Pdcd1, Pdia5, Pdlim5, Pdxdc1, Phactr2, Phka1, Pik3cb, Pik3r6,
Pkhd1l1, Plcg2, Plekhf1, Pms1, Ppfibp1, Ppp1r3b, Ppp2r2c, Pram1, Prdm1, Prf1, Prrt1, Psmd1, Ptk2, Ptpn3, Ptprj, Rap1gap2, Rbpj, Rfk, Rhbdf2, Ric1, Ripk2, RP23-145I16.3, RP24-126J17.3, Rpl10-ps3, Rps6ka5,
Rreb1, Rwdd2a, S1pr3, Scn1b, Sec24d, Septin8, Serpinb9, Skap2, Slc24a1, Slc24a3, Lat2, Snx29, Sqstm1, Srgap3, Srxn1, Stk32c, Ston2, Synm, Sytl2, Sytl3, Taf7, Tax1bp1, Tbx21, Me1, Tcf7l2,
Tent5c, Tle1, Tle3, Tmem156, Tnfrsf8, Tnfrsf9, Trcg1, Trim36, Trim66, Trps1, Tsga10, Usp6nl, Vash1, Vcl, Vcp, Vmn2r96, Vsig2, Wdr1, Wdr95, Wnt10b, Zcchc14, Zdhhc14, Zfp57, Zfp820, Zyx

Down-regulated or lower (250):
Enc1, Slfn2, Dpp4, Tgtp1, Tmem154, Ptp4a3, Asap1, Eng, Cxcr3, Gtf2a2, Adap1, Cbx7, Ly6c2, Bsn, BC035044, Cd5, S1pr1, Gusb, Cd44, Gpr174, Arhgef1, Crtac1, Fbxw4, Myo1g, Dgkz,
Eeig1, Dnajc27, Aff3, Mgst2, Dip2a, Ctnnd2, Xtbd1, Als2cl, St3gal2, Tmc8, Sidt1, Cd226, Ifi208, Fgd2, Hrh2, Sema4b, Retreg1, Cuedc1, Stard5, Cdkn2b, Inpp4b, Cdca7l, Dusp2, Pigw, Serpina3g,
Ass1, Gbp7, Cd93, Zfp683, Limd2, Ltb, Pagr1a, Gbp2, Tecpr1, Mfhas1, Lilrb4a, Rnpepl1, Dnah8, Lama5, Arhgef3, Tox, Samd9l, Snapin, Adgre5, Stambpl1, Gramd2b, Rbm38, Nlrp1b, Dph1, Dok2,
Edaradd, Sh2b3, Rxra, Serpina3f, Ifi27, Tfrc, Cd37, Nlrc5, Iigp1, Gabrb3, Trgv2, Kbtbd11, Smyd2, Itgal, Mndal, Ncoa3, Vmn2r84, Irgm2, Grap2, Pwwp3a, Tpcn1, Tbc1d16, Sgms1, Adgrg5, Slc17a9,
Dlg4, Hip1, Setbp1, AW549877, Gprin3, Enah, Arfgef3, Znrf1, Tgtp2, Plekhg2, Rasgrp1, Haus3, Gm17072, Lpcat1, Zfp287, Lyst, Mbp, Ggt1, Cd96, Myo1f, Itgb1, Cd101, Fat1, Lrch3, Rcsd1,
Slc29a1, Alg2, Ifi47, Raf1, Dennd2d, Gm8369, Arhgap33, Gvin-ps5, Slamf6, Gvin3, Slc25a45, Tmc6, Arhgap4, Slc25a22, Nlrp1a, Tnfsf8, Trgc4, Ptgdr, Nfatc1, Map6, Ccdc136, Noc2l, Smad7, Gm8774, Espn,
Gimap7, Tnk2, Psen2, Igtp, Cep85l, Itgae, Gm12250, Gimap3, Taf1d, Ywhab, Csk, Plcg1, Carmil2, Cep55, Adam19, Peak1, AB124611, Uba7, Cbfa2t3, Ifnar2, Xpc, St14, Slfn1, Zfas1, Gm18301,
Gfm2, Crmp1, Klrc2, Gbp11, Fam185a, Dgka, Fut8, Zfp704, Tnfsf11, Rftn1, Zbtb18, Lcp2, Nrros, Inf2, Ly6e, Ifi203, Stk10, Ehd3, Adgrl1, Iigp1c, Septin1, Stat1, Rasgrf2, Abcb1b, Ldb1,
Akap19, Stc2, Plcb2, Kcnk5, Heg1, Utrn, Ccnd2, Celsr1, Gm5466, Ptger2, Arhgap9, Ptpn6, Cd84, Axl, Cntrob, Il16, Trgc2, Parp10, Gm17169, Sla, Bach2, Klhl25, Dgkd, Pglyrp2, Fyn,
Btla, Gm5970, Tespa1, Susd3, Tpst1, Prag1, Rasgrp2, St6gal1, Pld4, Rai14, Treml2, Cd6, Cd200r1, Trgc1, Zhx3, Elk4, Arhgef18, Ptger3, Zfp831, St8sia1, Cxcr6, Psmd7, Hivep3, Ccr7, Ptch2
